# MGS464 Human male age21y vast lat post 4h resistance training v pre training GSE28422

Organism: Homo sapiens
Source: Enrichr library SysMyo Muscle Gene Sets
Set type: genes differentially expressed in disease samples or models against controls
Resource: http://sys-myo.rhcloud.com/

Down-regulated or lower (112):
- FZD4 (frizzled class receptor 4)
- CEP192 (centrosomal protein 192)
- APPL2 (adaptor protein, phosphotyrosine interacting with PH domain and leucine zipper 2)
- LRRC66 (leucine rich repeat containing 66)
- TRIM45 (tripartite motif containing 45)
- GS1-166A23.2
- DENND2C (DENN domain containing 2C)
- GSAP (gamma-secretase activating protein)
- DYRK2 (dual specificity tyrosine phosphorylation regulated kinase 2)
- TRIM56 (tripartite motif containing 56)
- PLAC8L1 (PLAC8 like 1)
- CLYBL-AS2 (CLYBL antisense RNA 2)
- SIRT4 (sirtuin 4)
- MDN1 (midasin AAA ATPase 1)
- SLC46A3 (solute carrier family 46 member 3)
- TDRD6 (tudor domain containing 6)
- FRAT1 (FRAT regulator of Wnt signaling pathway 1)
- ODAPH (odontogenesis associated phosphoprotein)
- C2CD5 (C2 calcium dependent domain containing 5)
- DFFB (DNA fragmentation factor subunit beta)
- MTMR4 (myotubularin related protein 4)
- SLC7A8 (solute carrier family 7 member 8)
- WWTR1-AS1 (WWTR1 antisense RNA 1)
- COL4A5 (collagen type IV alpha 5 chain)
- YPEL2 (yippee like 2)
- ANKS1A (ankyrin repeat and sterile alpha motif domain containing 1A)
- RP11-96D1.11
- PAAF1 (proteasomal ATPase associated factor 1)
- PLXNC1 (plexin C1)
- CFAP53 (cilia and flagella associated protein 53)
- CFAP70 (cilia and flagella associated protein 70)
- CMTR2 (cap methyltransferase 2)
- LGI1 (leucine rich glioma inactivated 1)
- MITD1 (microtubule interacting and trafficking domain containing 1)
- RP11-296O14.3
- LBX1-AS1 (LBX1 antisense RNA 1)
- TESK2 (testis associated actin remodelling kinase 2)
- HOXB-AS1 (HOXB cluster antisense RNA 1)
- FAXDC2 (fatty acid hydroxylase domain containing 2)
- ZNF251 (zinc finger protein 251)
- AADAT (aminoadipate aminotransferase)
- PHKA1-AS1 (PHKA1 antisense RNA 1)
- MTERF2 (mitochondrial transcription termination factor 2)
- RAB2B (RAB2B, member RAS oncogene family)
- PER1 (period circadian regulator 1)
- PAGE4 (PAGE family member 4)
- PCED1A (PC-esterase domain containing 1A)
- RP11-373N22.3
- ZFHX4 (zinc finger homeobox 4)
- FAM13C (family with sequence similarity 13 member C)
- TCEANC (transcription elongation factor A N-terminal and central domain containing)
- PRIMPOL (primase and DNA directed polymerase)
- RP11-285F7.2
- NDRG3 (NDRG family member 3)
- GLCCI1 (glucocorticoid induced 1)
- SPIN3 (spindlin family member 3)
- ZC3H6 (zinc finger CCCH-type containing 6)
- RP11-722E23.2
- ZNF519 (zinc finger protein 519)
- TTC21B (tetratricopeptide repeat domain 21B)
- SLC38A4 (solute carrier family 38 member 4)
- GAB1 (GRB2 associated binding protein 1)
- BCL6 (BCL6 transcription repressor)
- GABPB2 (GA binding protein transcription factor subunit beta 2)
- FOXM1 (forkhead box M1)
- PSMD6-AS2 (PSMD6 antisense RNA 2)
- LYG2 (lysozyme g2)
- NFKBIA (NFKB inhibitor alpha)
- TSHZ1 (teashirt zinc finger homeobox 1)
- KLKB1 (kallikrein B1)
- RP11-119F7.5
- APOL6 (apolipoprotein L6)
- FAM117A (family with sequence similarity 117 member A)
- CIART (circadian associated repressor of transcription)
- ACVR2B (activin A receptor type 2B)
- SMIM14 (small integral membrane protein 14)
- LINC01341 (long independently transcribed non-coding RNA 1341)
- AVIL (advillin)
- IGSF9B (immunoglobulin superfamily member 9B)
- ARRDC2 (arrestin domain containing 2)
- DCAF4L1 (DDB1 and CUL4 associated factor 4 like 1)
- CPO (carboxypeptidase O)
- GPLD1 (glycosylphosphatidylinositol specific phospholipase D1)
- GOLPH3L (golgi phosphoprotein 3 like)
- PLCL2 (phospholipase C like 2)
- PAN2 (poly(A) specific ribonuclease subunit PAN2)
- SEMA6D (semaphorin 6D)
- SLC18B1 (solute carrier family 18 member B1)
- MIA2 (MIA SH3 domain ER export factor 2)
- PIGV (phosphatidylinositol glycan anchor biosynthesis class V)
- EBF3 (EBF transcription factor 3)
- SLC25A25-AS1 (SLC25A25 antisense RNA 1)
- GPATCH8 (G-patch domain containing 8)
- ZMYND8 (zinc finger MYND-type containing 8)
- ZNF546 (zinc finger protein 546)
- ZNF862 (zinc finger protein 862)
- PRSS50 (serine protease 50)
- NRN1 (neuritin 1)
- IFT172 (intraflagellar transport 172)
- SLC9A9 (solute carrier family 9 member A9)
- TRIM68 (tripartite motif containing 68)
- SLX4IP (SLX4 interacting protein)
- ATP7B (ATPase copper transporting beta)
- TARBP1 (tRNA guanosine 2 -O-methyltransferase TARBP1)
- CILK1 (ciliogenesis associated kinase 1)
- VANGL2 (VANGL planar cell polarity protein 2)
- NINL (ninein like)
- PAPSS1 (3'-phosphoadenosine 5'-phosphosulfate synthase 1)
- RP11-258C19.7
- SNX30 (sorting nexin family member 30)
- GADD45G (growth arrest and DNA damage inducible gamma)
- ZBED8 (zinc finger BED-type containing 8)

Study: GSE28422
